Organism: Homo sapiens
Source: Harmonizome dataset Tahoe Therapeutics Tahoe 100M Perturbation Atlas
Set type: drug perturbation
Association: gene-drug perturbation associations by differential expression of gene following drug perturbation
Measurement: gene expression by RNA-seq

Increased expression (100):
- GAPDH (glyceraldehyde-3-phosphate dehydrogenase)
- ITGA2 (integrin subunit alpha 2)
- ACTG1 (actin gamma 1)
- POTEF (POTE ankyrin domain family member F)
- TRIO (trio Rho guanine nucleotide exchange factor)
- GRB10 (growth factor receptor bound protein 10)
- FN1 (fibronectin 1)
- LAMB3 (laminin subunit beta 3)
- GPRC5A (G protein-coupled receptor class C group 5 member A)
- SMURF1 (SMAD specific E3 ubiquitin protein ligase 1)
- IGFBP3 (insulin like growth factor binding protein 3)
- LMO7 (LIM domain 7)
- SDC4 (syndecan 4)
- ELL2 (elongation factor for RNA polymerase II 2)
- ASPH (aspartate beta-hydroxylase)
- FHIP1A (FHF complex subunit HOOK interacting protein 1A)
- LOC112694756 (uncharaterized LOC112694756)
- EFNA5 (ephrin A5)
- NPEPPS (aminopeptidase puromycin sensitive)
- FNDC3B (fibronectin type III domain containing 3B)
- MBOAT2 (membrane bound glycerophospholipid O-acyltransferase 2)
- TSC22D2 (TSC22 domain family member 2)
- AKAP13 (A-kinase anchoring protein 13)
- FTH1 (ferritin heavy chain 1)
- TOP1 (DNA topoisomerase I)
- CTSB (cathepsin B)
- ERBIN (erbb2 interacting protein)
- APLP2 (amyloid beta precursor like protein 2)
- LIMCH1 (LIM and calponin homology domains 1)
- SAMD4A (sterile alpha motif domain containing 4A)
- NDRG1 (N-myc downstream regulated 1)
- HLA-A (major histocompatibility complex, class I, A)
- PLOD2 (procollagen-lysine,2-oxoglutarate 5-dioxygenase 2)
- ERO1A (endoplasmic reticulum oxidoreductase 1 alpha)
- NR3C1 (nuclear receptor subfamily 3 group C member 1)
- SACK1A (scaffolding CK1 anchoring protein A)
- RALGPS2 (Ral GEF with PH domain and SH3 binding motif 2)
- PGK1 (phosphoglycerate kinase 1)
- PTK2 (protein tyrosine kinase 2)
- CD2AP (CD2 associated protein)
- P4HA1 (prolyl 4-hydroxylase subunit alpha 1)
- CDCP1 (CUB domain containing protein 1)
- ERRFI1 (ERBB receptor feedback inhibitor 1)
- BASP1 (brain abundant membrane attached signal protein 1)
- MICAL3 (microtubule associated monooxygenase, calponin and LIM domain containing 3)
- UBE2E1 (ubiquitin conjugating enzyme E2 E1)
- ATP2B4 (ATPase plasma membrane Ca2+ transporting 4)
- SEMA3B (semaphorin 3B)
- DCBLD2 (discoidin, CUB and LCCL domain containing 2)
- MYH9 (myosin heavy chain 9)
- BCL2L1 (BCL2 like 1)
- MCTP2 (multiple C2 and transmembrane domain containing 2)
- ITCH (itchy E3 ubiquitin protein ligase)
- NRIP1 (nuclear receptor interacting protein 1)
- DUSP10 (dual specificity phosphatase 10)
- KMT2C (lysine methyltransferase 2C)
- TXNIP (thioredoxin interacting protein)
- TMEM165 (transmembrane protein 165)
- ENO1 (enolase 1)
- FLNB (filamin B)
- UBE2H (ubiquitin conjugating enzyme E2 H)
- CD109 (CD109 molecule)
- OSMR (oncostatin M receptor)
- NR3C2 (nuclear receptor subfamily 3 group C member 2)
- GBE1 (1,4-alpha-glucan branching enzyme 1)
- MAP3K9 (mitogen-activated protein kinase kinase kinase 9)
- NFKBIZ (NFKB inhibitor zeta)
- ITGA3 (integrin subunit alpha 3)
- P4HB (prolyl 4-hydroxylase subunit beta)
- COPA (coat protein complex I subunit alpha)
- BCAR3 (BCAR3 adaptor protein, NSP family member)
- RASAL2 (RAS protein activator like 2)
- MYO1E (myosin IE)
- TANC2 (tetratricopeptide repeat, ankyrin repeat and coiled-coil containing 2)
- ALCAM (activated leukocyte cell adhesion molecule)
- SLC2A1 (solute carrier family 2 member 1)
- H1-0 (H1.0 linker histone)
- RNF19A (ring finger protein 19A, RBR E3 ubiquitin protein ligase)
- CLDN4 (claudin 4)
- ARHGAP29 (Rho GTPase activating protein 29)
- STRN3 (striatin 3)
- SOX4 (SRY-box transcription factor 4)
- JUP (junction plakoglobin)
- PRAG1 (PEAK1 related, kinase-activating pseudokinase 1)
- SH3KBP1 (SH3 domain containing kinase binding protein 1)
- RBPJ (recombination signal binding protein for immunoglobulin kappa J region)
- SMURF2 (SMAD specific E3 ubiquitin protein ligase 2)
- OCLN (occludin)
- EGFR (epidermal growth factor receptor)
- RCOR1 (REST corepressor 1)
- DOCK5 (dedicator of cytokinesis 5)
- VGLL3 (vestigial like family member 3)
- PTPN12 (protein tyrosine phosphatase non-receptor type 12)
- EZR (ezrin)
- RUNX1 (RUNX family transcription factor 1)
- MACF1 (microtubule actin crosslinking factor 1)
- IQGAP1 (IQ motif containing GTPase activating protein 1)
- FAM3C (FAM3 metabolism regulating signaling molecule C)
- INPP4B (inositol polyphosphate-4-phosphatase type II B)
- TMF1 (TATA element modulatory factor 1)

Decreased expression (100):
- HSPA5 (heat shock protein family A (Hsp70) member 5)
- NPM1 (nucleophosmin 1)
- HSP90AA1 (heat shock protein 90 alpha family class A member 1)
- HNRNPU (heterogeneous nuclear ribonucleoprotein U)
- HSP90B1 (heat shock protein 90 beta family member 1)
- CALM2 (calmodulin 2)
- HNRNPH1 (heterogeneous nuclear ribonucleoprotein H1)
- HNRNPA2B1 (heterogeneous nuclear ribonucleoprotein A2/B1)
- CANX (calnexin)
- RPLP1 (ribosomal protein lateral stalk subunit P1)
- SQSTM1 (sequestosome 1)
- CCND1 (cyclin D1)
- PTMA (prothymosin alpha)
- TXNRD1 (thioredoxin reductase 1)
- RPS3 (ribosomal protein S3)
- NAP1L1 (nucleosome assembly protein 1 like 1)
- RPS23 (ribosomal protein S23)
- RPL7 (ribosomal protein L7)
- RPS27A (ribosomal protein S27a)
- TMSB4X (thymosin beta 4 X-linked)
- TPT1 (tumor protein, translationally-controlled 1)
- TAF1D (TATA-box binding protein associated factor, RNA polymerase I subunit D)
- RPL32 (ribosomal protein L32)
- RPS6 (ribosomal protein S6)
- RPL9 (ribosomal protein L9)
- TKT (transketolase)
- NUCKS1 (nuclear casein kinase and cyclin dependent kinase substrate 1)
- RPL37A (ribosomal protein L37a)
- RPL35A (ribosomal protein L35a)
- RPS8 (ribosomal protein S8)
- RPL5 (ribosomal protein L5)
- TBL1XR1 (TBL1X/Y related 1)
- FXR1 (FMR1 autosomal homolog 1)
- RPLP2 (ribosomal protein lateral stalk subunit P2)
- RPS29 (ribosomal protein S29)
- CALR (calreticulin)
- RPL34 (ribosomal protein L34)
- UPP1 (uridine phosphorylase 1)
- AHNAK (AHNAK nucleoprotein)
- PEG10 (paternally expressed 10)
- TARS1 (threonyl-tRNA synthetase 1)
- RPS24 (ribosomal protein S24)
- EIF4G2 (eukaryotic translation initiation factor 4 gamma 2)
- EEF1A1 (eukaryotic translation elongation factor 1 alpha 1)
- RPLP0 (ribosomal protein lateral stalk subunit P0)
- NAMPT (nicotinamide phosphoribosyltransferase)
- RPL8 (ribosomal protein L8)
- DDX3X (DEAD-box helicase 3 X-linked)
- TFRC (transferrin receptor)
- GARS1 (glycyl-tRNA synthetase 1)
- DNAJA1 (DnaJ heat shock protein family (Hsp40) member A1)
- MATR3 (matrin 3)
- IFIT3 (interferon induced protein with tetratricopeptide repeats 3)
- PAPOLA (poly(A) polymerase alpha)
- RPL38 (ribosomal protein L38)
- EEF1D (eukaryotic translation elongation factor 1 delta)
- RBM3 (RNA binding motif protein 3)
- RYBP (RING1 and YY1 binding protein)
- PRKDC (protein kinase, DNA-activated, catalytic subunit)
- RPL14 (ribosomal protein L14)
- RIGI (RNA sensor RIG-I)
- INTS6 (integrator complex subunit 6)
- HSPD1 (heat shock protein family D (Hsp60) member 1)
- HSPA9 (heat shock protein family A (Hsp70) member 9)
- HNRNPK (heterogeneous nuclear ribonucleoprotein K)
- CTNNB1 (catenin beta 1)
- IFIH1 (interferon induced with helicase C domain 1)
- PARP14 (poly(ADP-ribose) polymerase family member 14)
- CALM1 (calmodulin 1)
- CCT5 (chaperonin containing TCP1 subunit 5)
- RACK1 (receptor for activated C kinase 1)
- LDHB (lactate dehydrogenase B)
- FHIT (fragile histidine triad diadenosine triphosphatase)
- RPL12 (ribosomal protein L12)
- RPS17 (ribosomal protein S17)
- STAT1 (signal transducer and activator of transcription 1)
- SET (SET nuclear proto-oncogene)
- RPL4 (ribosomal protein L4)
- RPS19 (ribosomal protein S19)
- RPS10 (ribosomal protein S10)
- HSP90AB1 (heat shock protein 90 alpha family class B member 1)
- RPL17-C18orf32 (RPL17-C18orf32 readthrough)
- RPS14 (ribosomal protein S14)
- RPS13 (ribosomal protein S13)
- RPS12 (ribosomal protein S12)
- DEK (DEK proto-oncogene)
- OTUD4 (OTU deubiquitinase 4)
- RPS20 (ribosomal protein S20)
- RPL6 (ribosomal protein L6)
- HIVEP2 (HIVEP zinc finger 2)
- RPL15 (ribosomal protein L15)
- EIF3E (eukaryotic translation initiation factor 3 subunit E)
- YBX1 (Y-box binding protein 1)
- IARS1 (isoleucyl-tRNA synthetase 1)
- EPCAM (epithelial cell adhesion molecule)
- RSRC2 (arginine and serine rich coiled-coil 2)
- RSL24D1 (ribosomal L24 domain containing 1)
- RPS21 (ribosomal protein S21)
- HSPH1 (heat shock protein family H (Hsp110) member 1)
- KDM3A (lysine demethylase 3A)

Gene list: Esmolol (hydrochloride)_NCI-H2347
Esmolol (hydrochloride) perturbation in NCI-H2347 cell line (Tahoe Therapeutics)
